# RWDD2A

Organism: Homo sapiens
Source: CM4AI KOLF21J CRISPRi Gene Perturbation Atlas, Harmonizome

Up-regulated genes (293):
ASCL2, SLC8B1, SLC22A7, PDF, CEACAM8, MAMDC4, XCR1, SRGN, C1orf167, OMD, LRRC46, CAV1, RGL1, MOS, TEKT2, PHF20L1, MACF1, CLEC4D, TWIST1, INSR, PTGS2, DBH, TMEM117, TEX36, TBX1,
SLC30A4, TGM4, ITGB1BP1, ACE2, KLF17, LRTM2, KASH5, CPB2, APOH, ENPP6, KLB, TGM3, TMCC1, LOC124903317, CETP, SMIM10L2B, ADIPOQ, GZMM, ZFP57, CACNG8, S100A7, TMEM170B, SLFN11, NME6, LIMS3,
DIPK1C, MPV17L2, OR56B2, KIAA2012, SPMIP11, PEX39, EFCAB12, TAS2R10, TESC, COLEC10, ASAH2, ARMC2, ADAP1, PCDH8, ZFP64, PGR, CPLX1, BHLHA9, TBX21, THEMIS2, FGR, NKX2-5, NFILZ, PNPLA1, TM4SF5,
UBXN7, ZNF85, WDR87, MRPL50, ASF1B, HMGXB4, LIMS4, RHOU, PDE1A, HAPSTR1, FGF16, FAM186A, DLK2, PRSS23, PHACTR3, GPR149, SLC28A1, EMP1, ABAT, FCER1G, DERPC, DAP3, SULT1A2, CCDC198, CAPS,
LRRIQ4, TM4SF19, OPRK1, CAV3, EXOC1L, MISP, DLL1, TTLL9, TCEA3, TPPP, TEX48, TCP11, JAML, MAB21L3, CIMIP7, TMTC1, RNF10, LBX2, NXPE2, HLA-DOB, GRAMD1B, ARMH2, AMHR2, GAGE10, RHD,
RIIAD1, FCF1, NPIPA8, IDO2, USP49, RPTN, BRCA1, R3HDML, IRX1, TFAP2A, CX3CL1, SLC6A20, KHK, BHMT2, SLC5A8, PRG4, SELL, CFAP97D1, STMN4, LIPH, REELD1, MDM4, GPR75, TMEM248, DYNLRB1,
SUPT16H, RAMP3, PPP1R27, ANXA13, LYVE1, OAZ3, PGAM4, LRRC24, OR7D2, LCN15, ERICH6, MYCBP2, FBXO42, PSG9, NOTUM, SDC1, MANF, RNF113B, BDP1, ADAM20, BSND, CES4A, TEX46, APEH, GLYAT,
C7orf57, EMX2, ORC2, MGAM2, ATP8B2, FOXC1, TMC2, GPR179, CDK12, STUB1, IL1B, IFNL4, TXLNB, DDX43, FAM107B, PCDHA7, ALOX15, NR2F1, RRAD, SIGLEC1, TNFSF18, WWC3, SLC45A2, CA9, SETSIP,
SEMG1, PKDREJ, TAP2, TELO2, NANOS3, CD1C, GBP7, AQP4, GOLGA8T, PIP5K1A, FAM20A, PADI2, SERPINA3, PM20D2, PRDM7, GNA15, FBXO17, ITPKA, TLR7, GRIN1, ENGASE, SMCO1, ODAPH, SDR16C5, GSTT2B,
LIPA, CRISP1, AKNAD1, RFLNB, DNAJB11, GATA3, PRDM15, AQP1, ATR, TRIM60, CXorf65, DDHD2, FZD1, RFFL, ZFP36L2, FGF4, PLGLB1, DDI1, TIMM8B, TTR, CXCL1, FGL2, RAPSN, MIS18A, KCNA2,
AXDND1, C20orf204, IMPG1, PENK, IBSP, BAG1, TMEM60, GSG1L, KCNK3, NT5DC4, HBZ, TEKTL1, H4C15, HES7, CIROZ, PALMD, GYS2, RSPH10B2, PCDHB10, MOGAT3, TNS4, S100PBP, MEIOB, ROS1, MYADML2,
GCM2, PRR22, ZNF503, NR1H2, LY96, SH3TC2, LSP1, PSORS1C1, TNFRSF9, CA7, TYW3, SOS2, IL26, KISS1, TEX13C, FMOD, TMEM176A, C16orf78
